Gene list: Microrna-183 Continuously Scales Pain GSE99265 2
Species: Mus musculus
Database: Enrichr library RNAseq Automatic GEO Signatures Mouse
Study: GSE99265
Set type: genes differentially expressed between conditions of a GEO RNA-seq study

Up-regulated or higher (250):
Ajm1, Rnf208, Nova2, Zmynd19, Kctd13, Pld3, Lpcat4, Nell1, Fam163b, Kcnk18, Ntrk1, Rph3a, Rasgrf1, Ina, Lztr1, Smyd5, Chd5, Mrgpra3, Tmppe, Hsp90ab1, Slc1a1, Hmga1, Prr3, Abca2, Rtl6,
Slc25a1, Camkk1, Pcdh10, Dhcr24, Olfm1, Capn9, Nptxr, Slc2a6, Sh2d3c, Celsr2, Frs2, Agap3, Zer1, Inpp5a, Agt, Pabpc1l2b, Slc4a3, Cbarp, Amd-ps3, Hspa12b, Tspyl2, Tmem132a, Tmem132c, Arl10, Mrgprc1-ps,
Abcd1, Wdr6, Kndc1, Cbln1, Evi5l, Slc29a4, Sptbn4, Gse1, Pbx2, Pianp, Pnma8b, Lsamp, Lgi2, Plscr3, Rspo4, Smpd3, Kcnc3, Plppr3, Igsf8, Clvs2, Hoxb8, Mapk9, Syn2, Hoxb9, Zdbf2,
Phyhip, Runx3, Lrrn2, Klc1, Dlg4, Grin1, Braf, Samd10, Ppm1f, Ldlr, Slc44a2, Cpne9, Crhr1, Inpp4a, Abhd8, Foxo3, Faim2, Pskh1, Camk2b, Stk32c, Htr1b, Rims1, Syp, Abtb2, Mob3a,
Ptprn2, Fer1l5, Gng4, Abca7, B4galnt1, Bcan, Snn, Chst11, Abcc8, Pdxk, Sesn3, Tmem8b, Dhcr7, Cacna2d2, Dlg3, Tmem170b, Dnaaf9, Slc25a25, Gng12, Chst15, Pdk2, Itga3, Atp8b2, Rab11fip4, Atg9a,
Prmt2, Lpin1, Hectd3, Cntn2, Gpr179, Capn5, Tmem151a, Usp5, B630019K06Rik, Cep170b, Atp1a1, Btbd2, Magee1, Ak1, Dgcr2, Chga, Chst10, Vat1, Ampd2, Plk3, Fbxo41, Prkce, Ache, Cacna1h, Nsf,
Tcf25, Jph3, Dscam, Cbx6, Adcyap1r1, Sdad1, Nol6, Ankrd34a, Aplp1, Celf6, Camk2n1, Septin8, Cx3cl1, Hoxb5, Svop, Vwa5b2, Nat8l, Slc22a17, Rgs2, Ankrd27, Hoxc10, Rap1gap, Adcy6, Klc2, Scn4b,
Pitpnm1, Gtf3c5, Blmh, Trappc12, Nynrin, 1810055G02Rik, RP23-253I14.4, Prdm8, Srcin1, Sv2a, Tnr, Ankib1, Insig2, Zfp280b, Disp2, Hipk4, Panx2, Rufy1, Antxr2, Klhl8, Scn2b, Igsf21, Sgsm1, Ppm1l, Fbxo21,
Gm13002, Hcn2, Abcb8, Lrrc3, Eno2, Adora2a, Cntnap1, Ncdn, St6galnac6, Itfg2, Napepld, Mvd, Jag2, Nptx2, Lpcat1, Adgrl1, Rgs8, Tnk2, Ckb, Mfsd6, Opcml, Nrsn2, Syngr3, Rnf227, Cacnb1,
Islr2, Syt2, Dscaml1, Mrgprx1, Arf2, Prkar1b, Glb1, Ctxnd1, Fem1b, Cnnm1, Cgn, Galr1, Hcn3, Ttl, Cers1, Trim66, Myh10, Nova1, Thra, Med16, Slc25a44, Snph, Atcay, Abcc1, Slc36a4

Down-regulated or lower (250):
2200002D01Rik, Abhd5, Accsl, Acp7, Adamtsl3, Adora3, Amigo2, Angpt1, Armh4, Arxes1, Aspa, Atg4a, AW549877, Bdnf, Bmpr1a, Brwd3, Ca12, Calhm4, Carnmt1, Ccbe1, Ccdc68, Cd34, Cd59b, Cd96, Cdc50b,
Ceacam10, Cenpl, Cenpq, Cfap58, Cfap90, Chrna6, Chrnb3, Chst9, Cldn11, Clec18a, Clec1b, Clrn1, Clvs1, Cmtm8, Cntf, Colec12, Crabp2, Crb1, Crisp1, Cse1l, Ctf2, Ctsl, Cysltr2, D7Ertd443e, Dcdc2a,
Dera, Dnttip2, Dpp4, Dpyd, Dync1i2, Rho, Ecm2, Elmod2, Eogt, F11r, Fam161a, Fbp2, Fgfbp1, Fgg, Fggy, Fkbp7, Folh1, Foxp2, Frmd3, Fsd1l, Gabra1, Gipc2, Gm10330, Gm14295, Gm15446,
Gm44821, Gm525, Gm5431, Gm5581, GM9818, Gpihbp1, Gpr139, Gpx3, Gramd1c, Grxcr2, Gstm2, H2az2, Hal, Hapln1, Homer2, Hpse, Hsf2bp, Htr1a, Htr2b, Htra4, Ide, Ifitm1, Igfbp2, Il31ra, Il6,
Iqcg, Islr, Itgb3bp, Kcnab1, Kcne4, Kcnq5, Kitl, Klhl4, Klhl5, Klhl9, Klk8, Krcc1, Krtdap, L3mbtl4, Lair1, Lamc2, Lhfpl1, Lmcd1, Lpar3, Lrrc8b, Lrrn3, Lrrtm2, Ly6a, Ly6c1, Ly86,
Lyve1, Mdfic2, Mei1, Mfsd1, Mgp, Mindy4b-ps, Atr, Mphosph10, Mpzl2, Mrgprb5, Mrgprx3-ps, Mroh2b, Ms4a3, Naip1, Nedd1, Nipal2, Nppb, Nps, Npy2r, Nqo1, Nqo2, Nt5dc1, Olfm3, Osgin2, P2rx3,
Pak1ip1, Pawr, Pcdh20, Pcsk1, Pde4c, Pdgfd, Pdzph1, Pdzrn4, Perp, Phf11c, Phtf2, Pkn2, Pla2g4a, Plek2, Pln, Pls1, Polr2b, Pon2, Pon3, Prelid2, Prg2, Prkcq, Proser2, Prxl2c, Ptgfr,
Ptgir, Ptprk, Ptprq, Ptprr, Ptprt, Purb, Rab27b, Rassf9, Rbm4, Rmi1, Rnf141, Ro60, Rps7, Rubcnl, Rxfp3, Scin, Serpinb1a, Serpinb8, Siah3, Slc10a6, Slc16a2, Slc17a8, Slc22a6, Slc26a7, Slc38a11,
Slc51a, Slc6a15, Socs2, Socs4, Spats1, Spef1l, Sptlc1, St3gal6, St8sia4, Stag2, Stk32a, Syne4, Sytl3, Taf9b, Tank, Tbc1d1, Tbc1d19, Tdrd5, Thnsl1, Tlcd4, Tlr4, Tmem100, Tmem117, Tmod3, Tmtc3,
Tnfrsf11b, Togaram2, Tprkb, Trpa1, Trpm6, Txlng, Upb1, Usp16, Uxs1, Xrcc5, Zfp110, Zfp119b, Zfp125, Zfp260, Zfp266, Zfp433, Zfp518a, Zfp62, Zfp709, Zfp781b, Zfp874a, Zfp932, Zfp960, Zfp968, Zup1
